# BF-13-HM71_10uM

Organism: Homo sapiens
Source: Harmonizome dataset NIBR DRUG-seq U2OS MoA Box Gene Expression Profiles
Set type: drug perturbation
Association: gene-drug perturbation associations by differential expression of gene following drug perturbation
Measurement: gene expression by RNA-seq

Dose=10uM, 5-chloro-2-N-[4-[4-(4-methylpiperazin-1-yl)piperidin-1-yl]-2-propan-2-yloxyphenyl]-4-N-(2-propan-2-ylsulfonylphenyl)pyrimidine-2,4-diamine, ALK Inhibitors targeting ALK (Novartis, 59737752)

Increased expression (2):
- MT2A (metallothionein 2A)
- RPL31 (ribosomal protein L31)

Link: https://pubchem.ncbi.nlm.nih.gov/compound/59737752
